Entecavir (monohydrate)_NCI-H460
Homo sapiens, Harmonizome dataset Tahoe Therapeutics Tahoe 100M Perturbation Atlas

Entecavir (monohydrate) perturbation in NCI-H460 cell line (Tahoe Therapeutics)

Set type: drug perturbation
Association: gene-drug perturbation associations by differential expression of gene following drug perturbation
Measurement: gene expression by RNA-seq

Increased expression (100):
- EFNA5 (ephrin A5)
- CDH11 (cadherin 11)
- NAMPT (nicotinamide phosphoribosyltransferase)
- ASPH (aspartate beta-hydroxylase)
- ELL2 (elongation factor for RNA polymerase II 2)
- GBE1 (1,4-alpha-glucan branching enzyme 1)
- TRIO (trio Rho guanine nucleotide exchange factor)
- FNDC3B (fibronectin type III domain containing 3B)
- NEK7 (NIMA related kinase 7)
- TXNRD1 (thioredoxin reductase 1)
- AGFG1 (ArfGAP with FG repeats 1)
- CXCL8 (C-X-C motif chemokine ligand 8)
- SPAG9 (sperm associated antigen 9)
- RBM39 (RNA binding motif protein 39)
- PDLIM5 (PDZ and LIM domain 5)
- KYNU (kynureninase)
- EPB41L3 (erythrocyte membrane protein band 4.1 like 3)
- CRIM1 (cysteine rich transmembrane BMP regulator 1)
- ERRFI1 (ERBB receptor feedback inhibitor 1)
- DOCK4 (dedicator of cytokinesis 4)
- ESYT2 (extended synaptotagmin 2)
- SRGAP1 (SLIT-ROBO Rho GTPase activating protein 1)
- GRAMD1B (GRAM domain containing 1B)
- RTN4 (reticulon 4)
- KDM6A (lysine demethylase 6A)
- EZR (ezrin)
- SOD2 (superoxide dismutase 2)
- RASSF8 (Ras association domain family member 8)
- USP9X (ubiquitin specific peptidase 9 X-linked)
- HNRNPU (heterogeneous nuclear ribonucleoprotein U)
- TGFBR1 (transforming growth factor beta receptor 1)
- PDE4D (phosphodiesterase 4D)
- DCBLD2 (discoidin, CUB and LCCL domain containing 2)
- NBAS (NBAS subunit of NRZ tethering complex)
- DYNC1H1 (dynein cytoplasmic 1 heavy chain 1)
- MYOF (myoferlin)
- CDC73 (cell division cycle 73)
- BIRC6 (baculoviral IAP repeat containing 6)
- MDM2 (MDM2 proto-oncogene)
- NT5C2 (5'-nucleotidase, cytosolic II)
- FLNB (filamin B)
- ANXA5 (annexin A5)
- SLC2A13 (solute carrier family 2 member 13)
- WDR43 (WD repeat domain 43)
- ATP13A3 (ATPase 13A3)
- TBC1D8 (TBC1 domain family member 8)
- HELZ (helicase with zinc finger)
- OGA (O-GlcNAcase)
- CTNNA1 (catenin alpha 1)
- KMT2C (lysine methyltransferase 2C)
- NUP58 (nucleoporin 58)
- EEF1A1 (eukaryotic translation elongation factor 1 alpha 1)
- BTAF1 (B-TFIID TATA-box binding protein associated factor 1)
- MGAT5 (alpha-1,6-mannosylglycoprotein 6-beta-N-acetylglucosaminyltransferase)
- CD109 (CD109 molecule)
- SPTBN1 (spectrin beta, non-erythrocytic 1)
- COL8A1 (collagen type VIII alpha 1 chain)
- ATP2B1 (ATPase plasma membrane Ca2+ transporting 1)
- COL4A6 (collagen type IV alpha 6 chain)
- ITGB1 (integrin subunit beta 1)
- COL4A5 (collagen type IV alpha 5 chain)
- PDE10A (phosphodiesterase 10A)
- PSME4 (proteasome activator subunit 4)
- PPFIBP1 (PPFIB scaffold protein 1)
- TNPO1 (transportin 1)
- TSC22D2 (TSC22 domain family member 2)
- PRELID2 (PRELI domain containing 2)
- TRA2A (transformer 2 alpha homolog)
- GDA (guanine deaminase)
- HIF1A (hypoxia inducible factor 1 subunit alpha)
- RICTOR (RPTOR independent companion of MTOR complex 2)
- GPRC5A (G protein-coupled receptor class C group 5 member A)
- MARCHF6 (membrane associated ring-CH-type finger 6)
- USP3 (ubiquitin specific peptidase 3)
- HNRNPA2B1 (heterogeneous nuclear ribonucleoprotein A2/B1)
- AKAP13 (A-kinase anchoring protein 13)
- PUM2 (pumilio RNA binding family member 2)
- PTK2 (protein tyrosine kinase 2)
- ZSWIM6 (zinc finger SWIM-type containing 6)
- DHX9 (DExH-box helicase 9)
- BRWD3 (bromodomain and WD repeat domain containing 3)
- SAMD4A (sterile alpha motif domain containing 4A)
- ERO1A (endoplasmic reticulum oxidoreductase 1 alpha)
- RUNX1 (RUNX family transcription factor 1)
- WAC (WW domain containing adaptor with coiled-coil)
- UBA6 (ubiquitin like modifier activating enzyme 6)
- PM20D1 (peptidase M20 domain containing 1)
- BZW1 (basic leucine zipper and W2 domains 1)
- FAM13A (family with sequence similarity 13 member A)
- USP34 (ubiquitin specific peptidase 34)
- ABL2 (ABL proto-oncogene 2, non-receptor tyrosine kinase)
- ZEB2 (zinc finger E-box binding homeobox 2)
- NRCAM (neuronal cell adhesion molecule)
- MED13 (mediator complex subunit 13)
- CUL3 (cullin 3)
- CSNK1A1 (casein kinase 1 alpha 1)
- ASCC3 (activating signal cointegrator 1 complex subunit 3)
- HSPA5 (heat shock protein family A (Hsp70) member 5)
- CNOT1 (CCR4-NOT transcription complex subunit 1)
- COG5 (component of oligomeric golgi complex 5)

Decreased expression (100):
- GAPDH (glyceraldehyde-3-phosphate dehydrogenase)
- TMSB10 (thymosin beta 10)
- VIM (vimentin)
- FTL (ferritin light chain)
- HSP90B1 (heat shock protein 90 beta family member 1)
- RPS6 (ribosomal protein S6)
- PTMA (prothymosin alpha)
- RPLP1 (ribosomal protein lateral stalk subunit P1)
- CD55 (CD55 molecule (Cromer blood group))
- RPL35A (ribosomal protein L35a)
- TPT1 (tumor protein, translationally-controlled 1)
- MT2A (metallothionein 2A)
- RPS8 (ribosomal protein S8)
- RPS19 (ribosomal protein S19)
- RPL31 (ribosomal protein L31)
- PDE3A (phosphodiesterase 3A)
- CYP1B1 (cytochrome P450 family 1 subfamily B member 1)
- RPL19 (ribosomal protein L19)
- RPL12 (ribosomal protein L12)
- FN1 (fibronectin 1)
- S100A6 (S100 calcium binding protein A6)
- IGFBP3 (insulin like growth factor binding protein 3)
- RPS23 (ribosomal protein S23)
- RPL37A (ribosomal protein L37a)
- B2M (beta-2-microglobulin)
- RPS3 (ribosomal protein S3)
- RPL26 (ribosomal protein L26)
- RPLP2 (ribosomal protein lateral stalk subunit P2)
- RPL7A (ribosomal protein L7a)
- RPS29 (ribosomal protein S29)
- RPL36A (ribosomal protein L36a)
- RPL23 (ribosomal protein L23)
- RPS27 (ribosomal protein S27)
- NUCKS1 (nuclear casein kinase and cyclin dependent kinase substrate 1)
- RPL11 (ribosomal protein L11)
- RPL9 (ribosomal protein L9)
- RPS14 (ribosomal protein S14)
- RPL36 (ribosomal protein L36)
- HLA-A (major histocompatibility complex, class I, A)
- RPS21 (ribosomal protein S21)
- RPL37 (ribosomal protein L37)
- HLA-B (major histocompatibility complex, class I, B)
- RPL32 (ribosomal protein L32)
- RPL34 (ribosomal protein L34)
- RPS13 (ribosomal protein S13)
- RPS27A (ribosomal protein S27a)
- S100A10 (S100 calcium binding protein A10)
- SOX4 (SRY-box transcription factor 4)
- CTSL (cathepsin L)
- HSP90AA1 (heat shock protein 90 alpha family class A member 1)
- EGR1 (early growth response 1)
- GNAS (GNAS complex locus)
- RPS25 (ribosomal protein S25)
- RACK1 (receptor for activated C kinase 1)
- PABPC1 (poly(A) binding protein cytoplasmic 1)
- RPS16 (ribosomal protein S16)
- RPS4X (ribosomal protein S4 X-linked)
- RPS12 (ribosomal protein S12)
- EIF1 (eukaryotic translation initiation factor 1)
- LMNA (lamin A/C)
- CALM1 (calmodulin 1)
- ENO1 (enolase 1)
- RPS24 (ribosomal protein S24)
- RPLP0 (ribosomal protein lateral stalk subunit P0)
- EEF2 (eukaryotic translation elongation factor 2)
- RPL35 (ribosomal protein L35)
- RPL5 (ribosomal protein L5)
- SLC25A5 (solute carrier family 25 member 5)
- MAML3 (mastermind like transcriptional coactivator 3)
- RPL38 (ribosomal protein L38)
- P4HB (prolyl 4-hydroxylase subunit beta)
- DPP10 (dipeptidyl peptidase like 10)
- TIMP1 (TIMP metallopeptidase inhibitor 1)
- RPS11 (ribosomal protein S11)
- STC1 (stanniocalcin 1)
- RPL13A (ribosomal protein L13a)
- IL6 (interleukin 6)
- VDAC1 (voltage dependent anion channel 1)
- SRGN (serglycin)
- EIF4A1 (eukaryotic translation initiation factor 4A1)
- SCD (stearoyl-CoA desaturase)
- RPL8 (ribosomal protein L8)
- PFN1 (profilin 1)
- ATP5F1E (ATP synthase F1 subunit epsilon)
- ACTG1 (actin gamma 1)
- ZC3HAV1 (zinc finger CCCH-type containing, antiviral 1)
- PSD3 (pleckstrin and Sec7 domain containing 3)
- PLEKHA5 (pleckstrin homology domain containing A5)
- RPL18 (ribosomal protein L18)
- ASTN2 (astrotactin 2)
- RPS10 (ribosomal protein S10)
- TPI1 (triosephosphate isomerase 1)
- RPS15 (ribosomal protein S15)
- PGK1 (phosphoglycerate kinase 1)
- PBX1 (PBX homeobox 1)
- RPS5 (ribosomal protein S5)
- NCKAP5 (NCK associated protein 5)
- RPS17 (ribosomal protein S17)
- PLCB1 (phospholipase C beta 1)
- WARS1 (tryptophanyl-tRNA synthetase 1)
